Organism: Homo sapiens
Source: Enrichr library Sciplex Drug Perturbation Signatures 2025
Set type: genes differentially expressed after treatment with a drug or compound
Resource: https://jaspar.elixir.no/

Up-regulated or higher (500):
ABCC3, ABLIM1, ACTR2, AGAP1, AGTPBP1, AKAP12, AKAP13, AKAP9, ALCAM, ALG8, ALMS1, ANKRD18A, ANXA4, AP2B1, APTX, ARB2A, ARF3, ARF4, ARHGAP1, ARHGAP12, ARHGAP26, ARHGAP32, ARHGAP42, ARL3, ARPC2,
ARRB1, ASAP1, ATAD1, ATF7IP2, ATG13, ATM, ATP1B3, ATP6V0A1, ATXN7, AUTS2, AVL9, AXL, BCAS1, BCL2L1, BHLHE40, BICD1, BIN3, BMPR1B, BNIP3L, BRIP1, BRWD3, BTBD1, BTBD7, C1RL, CACNA2D1,
CALU, CAMKMT, CARS1, CASC3, CASP8, CCNJL, CCZ1B, CD55, CDC42BPA, CDH17, CDK12, CDKAL1, CDKL5, CEACAM6, CEMIP, CFDP1, CHKA, CMIP, CNOT1, CNOT6, CNTLN, CNTNAP3, CNTNAP3B, COBL, COL4A4,
COPG1, CORO2A, CP, CPEB4, CRY1, CSGALNACT1, CSNK1D, CTCF, CUEDC1, CUX1, CWF19L1, CYP2S1, CYP3A5, DAPK1, DAZAP2, DDAH1, DENND4C, DENND5B, DGKD, DHRS7B, DIP2B, DNAH14, DNAJC7, DOCK1, DOCK5,
DSCAM, DSCAML1, DSTN, DTNBP1, DUSP5, DYNC2I1, EAPP, EEIG2, EGFR, EGR1, EHBP1, EIF2S3, EIF3D, EIF3K, EIF4G3, ELF2, ELP2, EMP1, EPAS1, EPB41, EPB41L4A, EPS8, ERC1, ERLEC1, ERMP1,
ERN1, ERRFI1, ESYT2, EVA1C, EZR, FA2H, FAF1, FAM107B, FAM135A, FAM168B, FANCL, FBXL20, FBXO16, FBXW11, FBXW7, FBXW8, FCGBP, FNDC3A, FNDC3B, FOCAD, FOS, FOSL1, FOXK1, FRYL, FUBP3,
GABARAPL1, GABPB1, GARNL3, GARRE1, GBE1, GFPT1, GMCL1, GMDS, GOLGB1, GORASP2, GOSR1, GPCPD1, GPR75-ASB3, GPRC5A, GRAMD1B, GRID1, GRK5, HAT1, HEATR5B, HECW1, HERC4, HKDC1, HM13, HPCAL1, HSPD1,
IARS1, IER3, IFNGR2, IGFBP3, INO80D, INSR, INTS2, IST1, ITGB1, ITGB4, ITGB5, ITPR2, JAZF1, KANSL1, KDM2A, KIAA1549, KIF13A, KIF13B, KIFC3, KIZ, KLF7, KMT5B, KRIT1, LAMB1, LARGE1,
LGALS3, LGALS3BP, LGR4, LIMCH1, LINGO2, LMBR1, LPGAT1, LRMDA, LRP1B, LRP5, LRRC8A, LTAP1, MACF1, MACROD2, MAD1L1, MAML2, MAML3, MANBA, MAP3K21, MAP4, MBNL1, MCCC2, MDM2, MED13, MED13L,
METTL16, METTL8, MGA, MIDEAS, MLKL, MLPH, MMAB, MNT, MORF4L2, MPRIP, MRC2, MRTFB, MSI2, MTA3, MTCL1, MTHFD1L, MTOR, MUC13, MUC16, MUC5AC, MUC5B, MYO10, MYO1D, MYO1E, MYO9B,
NANS, NAP1L1, NBEAL1, NCOA3, NCOR1, NDUFAF2, NDUFS4, NEB, NEBL, NEDD4, NEDD9, NETO2, NFAT5, NFATC2, NFIA, NMT2, NOCT, NOL3, NPAS2, NPEPPS, NR4A1, NR4A3, NRG1, NRP1, NRP2,
OPHN1, OSBP, OSBPL3, OSBPL9, OSMR, OSTC, P4HA1, PABPC1, PAWR, PCBP2, PCED1B, PCMTD1, PDE10A, PDE4D, PDE7A, PDXDC1, PER2, PGK1, PGRMC2, PHF14, PHKA2, PHLPP1, PHYKPL, PIK3C2A, PIK3CA,
PIN4, PITPNB, PITPNC1, PKD1, PLAUR, PLCB1, PLCB4, PLCXD3, PLEKHA1, PLEKHA5, PLEKHA6, PLEKHG2, PLEKHH2, PLOD2, PLPP3, PLPP5, PLS3, PM20D1, PMEPA1, PNKD, POLA1, POLG2, PPP1R12A, PPP1R12B, PPWD1,
PRAG1, PRKAG2, PRKCA, PRKCI, PRKCSH, PROCR, PSD3, PSEN1, PTPN2, PTPN4, PTPRF, PTPRJ, PTPRM, PXDN, RAB11FIP1, RAB1A, RAB3GAP1, RABGAP1L, RACK1, RAI1, RALGAPA2, RALGPS2, RANBP17, RAP1GAP2, RARRES1,
RBBP6, RBM39, RBMS2, RBPMS, RERE, RICTOR, RIN2, RIOK3, RNASEH1, RNF114, RNF115, RNF145, RPAP2, RPH3AL, RPL13A, RPL35, RPS16, RPS17, RPS2, RPS5, RPS6KA3, RPS6KA5, RPS6KC1, RTN4RL2, RTTN,
RUNX1, SEC23A, SEC24D, SEC31A, SEC61A1, SENP5, SEPTIN7, SERF2, SERINC5, SESTD1, SGCE, SGPP1, SH3KBP1, SHANK2, SHTN1, SIPA1L3, SKIL, SLC16A3, SLC20A1, SLC20A2, SLC22A23, SLC23A1, SLC25A37, SLC25A43, SLC2A3,
SLC33A1, SLC35F5, SLC38A2, SLC4A7, SLC5A11, SLC7A1, SMAD2, SMIM14, SMOC1, SMURF1, SMYD3, SNAP25, SND1, SNX13, SNX24, SNX6, SPAG9, SPIDR, SPINT2, SPTY2D1, SREBF2, SRGAP1, SRSF11, ST3GAL1, ST3GAL4,
STAM2, STK24, STK39, STXBP5, SUCO, SVEP1, SVIL, SYAP1, SYT17, TAF15, TBC1D32, TBC1D8, TBCK, TBL1X, TBXAS1, TCF20, TESC, TFB2M, TGM2, THOC2, THSD4, TIGAR, TMC7, TMEM120B, TMEM165,
TMEM184B, TMOD3, TMTC2, TNPO1, TNS4, TOGARAM1, TOM1L1, TPM4, TRAPPC9, TRIM44, TRPC4AP, TSR1, TTC19, TTC28, TTC39C, TTLL10, TTLL7, TXNDC11, TXNDC15, UBE2H, UBE3A, UBR2, UBR4, ULK2, URB1,
USP34, USP53, USP9Y, UTRN, VCAN, VSIG2, VWA8, WRN, WSB1, WWOX, XRN1, ZCCHC7, ZFAT, ZFYVE9, ZHX3, ZMYM1, ZNF280D, ZNF331, ZNF33A, ZNF33B, ZNF346, ZNF518A, ZNF609, ZNF875, ZNHIT6

Down-regulated or lower (500):
ABCC1, ABCC2, ABL2, ABTB2, ABTB3, ACBD3, ACTG1, ACTN4, ADAM10, ADAM17, AFF4, AGFG1, AGR2, AHNAK2, AKR1B1, AKR1B10, AKR1C1, AKR1C2, AKR1C3, ALDH1A1, ALDH2, ALDH3A1, ANKRD17, ANKRD27, ANP32B,
ANXA1, AOPEP, API5, ARFGAP3, ARHGAP11B, ARHGAP18, ARHGAP24, ARHGAP35, ARHGAP5, ARHGEF28, ARID1B, ARID2, ASCC1, ASCC2, ASH1L, ASPH, ASPM, ASXL2, ATAD2, ATG7, ATOSA, ATP1B1, ATP2A2, ATP6V0B, ATP6V0E1,
ATP8B1, ATRAID, ATRX, ATXN2, AURKB, B4GALT1, BAZ1A, BAZ1B, BBX, BCAS3, BICDL1, BIRC6, BLTP2, BLVRB, BRCA1, BRCA2, BRI3BP, CA12, CALR, CANX, CARMIL1, CAVIN1, CCT7, CD151, CD2AP,
CD44, CD63, CDC27, CDC42BPB, CDC50A, CELF1, CEMIP2, CENPF, CEP55, CERT1, CHD1, CKAP4, CLIP1, CLIP4, CLNS1A, CLPTM1, CLTC, CLU, CNOT2, CNTN1, COA1, COQ8B, COX4I1, COX5A, COX6A1,
COX8A, CPLANE1, CPLX2, CPT1A, CREBBP, CRK, CTSD, CYFIP1, CYP20A1, CYRIB, DAG1, DBF4B, DCBLD2, DDX24, DDX50, DHDDS, DIAPH2, DIAPH3, DIP2C, DLG5, DNAAF9, DNAJA1, DNAJB14, DNAJC1, DNAJC2,
DNAJC5, DRC8, DSG2, DST, DTNB, DYNC1H1, ECT2, EFL1, EFNA5, EIF1, EIF2AK1, EIF2AK2, EIF2S1, EIF3B, EIF3I, EIF4G1, EIF5AL1, EML4, ENAH, ENO1, EP300, EP400, EPHX1, ERBIN, EXOC4,
EXOC6B, EYA4, FADS2, FANCI, FBXO11, FHIT, FLNA, FLNB, FN1, FNBP1L, FOXN2, FTH1, FTL, FTO, FUBP1, G3BP1, GAPDH, GATAD2B, GCLM, GLIS3, GMPS, GNPDA1, GOLGA3, GOLGA4, GPBP1,
GPC6, GPS1, GPS2, GPX2, GRAMD1A, GRB2, HACD3, HCFC1, HDAC8, HDLBP, HIF1A, HMOX1, HNRNPC, HNRNPM, HOMER2, HSP90AA1, HSP90AB1, HSP90B1, HSPA4, HSPB1, HUWE1, IDH1, IGF2BP3, IMMP2L, IQGAP2,
IRS2, ITGAV, JPT1, KARS1, KDELR1, KDELR2, KDM3B, KIAA0319, KIF3C, KIF4A, KIF5B, KMT2C, KNTC1, KPNA6, KPNB1, KRT18, KRT7, KRT8, KRT81, KTN1, KYNU, LAMC1, LAMP2, LARP1, LARP4B,
LASP1, LBR, LCLAT1, LDHB, LDLRAD4, LHFPL2, LLGL2, LMAN2, LMNA, LMTK2, LOC112694756, LPP, LRIF1, LRP10, LRPPRC, LURAP1L, MAP1B, MAP2K2, MAP3K2, MAP3K20, MAP7, MARK3, MATN2, MAVS, MED29,
MEGF9, MGST1, MIS18BP1, MKI67, MLEC, MORC4, MOSMO, MPG, MSRB3, MTDH, MTF2, MTHFD1, MTUS1, MUSK, MYH10, MYO18A, NAA25, NCAPD2, NCKAP1, NDUFS1, NECTIN2, NEDD4L, NEIL3, NEO1, NFIB,
NQO1, NR6A1, NRCAM, NRIP1, NSD2, NUCKS1, NUDC, NUDCD3, NUFIP2, NUP205, OLA1, PA2G4, PALLD, PALS2, PARD3, PARK7, PBX1, PBX3, PCDH9, PCDHB16, PCM1, PCSK6, PDE3A, PDE4B, PDIA6,
PDLIM5, PDXK, PDZD8, PERP, PFN1, PHACTR2, PHACTR4, PHF21A, PHGDH, PKM, PKP4, PLA2G4A, PLCE1, PLD3, PLD5, PLEKHM2, PLPP1, POGZ, POLK, POTEF, POU2F1, PPIB, PPM1G, PPP4R2, PPP6R2,
PRC1, PRCC, PRDX1, PREPL, PRICKLE2, PRKDC, PRNP, PRR11, PRRC2B, PRRC2C, PSMB7, PSME4, PTCD3, PTGES3, PTGR1, PTMA, PTMS, PTPN12, PTPRA, PTPRK, PTTG1IP, PWWP2A, R3HDM1, R3HDM2, RAB10,
RAB28, RAPGEF1, RARB, RBFOX3, RBM15, RBM33, RBM47, RBMS1, RBMX, RDX, REV3L, RHOBTB1, RHOT1, RIC1, RILPL1, RNF216, ROBO1, ROCK1, ROCK2, RPL19, RPL29, RPL30, RPL37, RPL37A, RPL7L1,
RPLP0, RPLP1, RPLP2, RPS11, RPS14, RPS19, RPS21, RPS29, RRM1, RRP1B, RSPO3, RTN4, RUVBL2, S100A4, S100A6, SAMD4B, SCAMP2, SCAPER, SCD, SCN9A, SEC11A, SERPINA2, SETBP1, SETD2, SKAP2,
SLC25A16, SLC25A21, SLC31A1, SLC38A10, SLC3A2, SLCO3A1, SLTM, SMAD3, SMARCA1, SMC4, SNRPB, SNX14, SNX17, SNX29, SNX5, SOCS4, SOS1, SPTBN1, SQSTM1, SRGAP2, SRSF4, SSR3, ST3GAL2, STAG2, STAT1,
STT3B, SYT1, TANC1, TAOK1, TARS1, TASOR2, TBC1D5, TBCD, TCF12, TGFBI, TGOLN2, THRAP3, TKT, TLK2, TLN1, TMEM51, TMSB10, TMSB4X, TNRC6A, TNS3, TOM1L2, TOMM70, TOP2A, TOR1AIP1, TP53I3,
TPD52L1, TPI1, TPM2, TPR, TPX2, TRIP12, TSKU, TSPAN4, TUBA1B, TXN2, UBC, UBE2D2, UBE2K, UBE2Z, UBL4A, UGDH, UNK, USP5, VCP, VDAC1, VEZT, VIM, VKORC1L1, VPS13B, VPS13C,
VPS72, WASF2, WDHD1, WDR43, WNK1, WWTR1, XIAP, XPO1, YWHAB, YWHAE, YWHAG, YWHAZ, ZBTB4, ZC3HAV1, ZFAND6, ZFHX3, ZFP36L1, ZFR, ZKSCAN1, ZNF146, ZNF638, ZNFX1, ZNRF3, ZRANB3, ZSWIM6

Gene list: A549 DECITABINE 100NM 72H
